# BRD-A98378129_-666_HEPG2_6.0_h_10.0_um

Organism: Homo sapiens
Source: Harmonizome dataset LINCS L1000 CMAP Signatures of Differentially Expressed Genes for Small Molecules
Set type: small molecule perturbation
Association: gene-small molecule associations by differential expression of gene following small molecule perturbation
Measurement: gene expression by L1000 assay

Increased expression (23):
IGKV1-5, 1060P11.3, PLAAT3, IKZF1, IGKV4-1, PLAC8, SERPINE2, BASP1, C2CD2, SELL, BDH2, HMOX1, HSPB8, UGDH, CXCL13, BST2, IGKC, RCN1, IGHM, TFPI, CLU, DDIT4, IGLV3-19

Decreased expression (35):
- ACTA2 (actin alpha 2, smooth muscle)
- ARHGDIA (Rho GDP dissociation inhibitor alpha)
- ASPN (asporin)
- CCL20 (C-C motif chemokine ligand 20)
- CD24 (CD24 molecule)
- CD44 (CD44 molecule (IN blood group))
- CEACAM1 (CEA cell adhesion molecule 1)
- COL1A1 (collagen type I alpha 1 chain)
- COL6A1 (collagen type VI alpha 1 chain)
- FGFR1 (fibroblast growth factor receptor 1)
- FN1 (fibronectin 1)
- GASK1B (golgi associated kinase 1B)
- HPGD (15-hydroxyprostaglandin dehydrogenase)
- JAG1 (jagged canonical Notch ligand 1)
- LEF1 (lymphoid enhancer binding factor 1)
- LOC100505650
- LPAR6 (lysophosphatidic acid receptor 6)
- LRRC17 (leucine rich repeat containing 17)
- MECOM (MDS1 and EVI1 complex locus)
- MMP14 (matrix metallopeptidase 14)
- MPZL2 (myelin protein zero like 2)
- PLP1 (proteolipid protein 1)
- POSTN (periostin)
- PRAME (PRAME nuclear receptor transcriptional regulator)
- PTGER3 (prostaglandin E receptor 3)
- PTGER4 (prostaglandin E receptor 4)
- PTPRO (protein tyrosine phosphatase receptor type O)
- RNH1 (ribonuclease/angiogenin inhibitor 1)
- SEMA3C (semaphorin 3C)
- SULF1 (sulfatase 1)
- TGFBR2 (transforming growth factor beta receptor 2)
- THBS1 (thrombospondin 1)
- THBS2 (thrombospondin 2)
- TNFSF10 (TNF superfamily member 10)
- VCAN (versican)
